Gene list: AE-05-GR23_10uM
Species: Homo sapiens
Database: Harmonizome dataset NIBR DRUG-seq U2OS MoA Box Gene Expression Profiles
Description: Dose=10uM, Gnf-5, Inhibitors of Signal Transduction Pathways;Bcr-Abl Kinase Inhibitors targeting ABL1, BCR, ABL2 (Novartis, 44129660)
Link: https://pubchem.ncbi.nlm.nih.gov/compound/44129660
Set type: drug perturbation
Association: gene-drug perturbation associations by differential expression of gene following drug perturbation
Measurement: gene expression by RNA-seq

Increased expression (32):
EIF4EBP1 UPP1 HMGA1 MFGE8 HRNR RPL18A CHAC1 ZNF593 MFSD2B SLC3A2 APRT SERPINE1 NUPR1 PHGDH EIF3C SLC1A5 PDLIM4 SPNS1 FBXW5 SLC25A37 MICOS13 TIMP1 SDC4 BOP1 TRIB3
KRT34 CCDC85B RPL8 TAGLN ZYX EIF6 IMP4

Decreased expression (23):
- MAGED1 (MAGE family member D1)
- FDFT1 (farnesyl-diphosphate farnesyltransferase 1)
- TPM1 (tropomyosin 1)
- SCD (stearoyl-CoA desaturase)
- DHRS2 (dehydrogenase/reductase 2)
- TMSB4X (thymosin beta 4 X-linked)
- CXCL14 (C-X-C motif chemokine ligand 14)
- RRM2 (ribonucleotide reductase regulatory subunit M2)
- STMN1 (stathmin 1)
- BIRC5 (baculoviral IAP repeat containing 5)
- SF3B1 (splicing factor 3b subunit 1)
- MSMO1 (methylsterol monooxygenase 1)
- ERG28 (ergosterol biosynthesis 28 homolog)
- MTUS1 (microtubule associated scaffold protein 1)
- TMEM106C (transmembrane protein 106C)
- LANCL1 (LanC like glutathione S-transferase 1)
- ACTR10 (actin related protein 10)
- SQLE (squalene epoxidase)
- CALM2 (calmodulin 2)
- ID3 (inhibitor of DNA binding 3)
- S100A10 (S100 calcium binding protein A10)
- BNIP2 (BCL2 interacting protein 2)
- ZNF189 (zinc finger protein 189)
